Gene list: Benztropine (mesylate)_HS-578T
Species: Homo sapiens
Database: Harmonizome dataset Tahoe Therapeutics Tahoe 100M Perturbation Atlas
Description: Benztropine (mesylate) perturbation in HS-578T cell line (Tahoe Therapeutics)
Set type: drug perturbation
Association: gene-drug perturbation associations by differential expression of gene following drug perturbation
Measurement: gene expression by RNA-seq

Increased expression (100):
- IGFBP3 (insulin like growth factor binding protein 3)
- FN1 (fibronectin 1)
- VEGFA (vascular endothelial growth factor A)
- CD44 (CD44 molecule (IN blood group))
- SERPINE1 (serpin family E member 1)
- ITGA2 (integrin subunit alpha 2)
- FTH1 (ferritin heavy chain 1)
- LOXL2 (lysyl oxidase like 2)
- NAMPT (nicotinamide phosphoribosyltransferase)
- HMGA2 (high mobility group AT-hook 2)
- STC1 (stanniocalcin 1)
- AHNAK (AHNAK nucleoprotein)
- KLF7 (KLF transcription factor 7)
- SMAD3 (SMAD family member 3)
- NKAIN3 (sodium/potassium transporting ATPase interacting 3)
- TGFBI (transforming growth factor beta induced)
- ARRDC3 (arrestin domain containing 3)
- COL6A3 (collagen type VI alpha 3 chain)
- GLIS3 (GLIS family zinc finger 3)
- WWTR1 (WW domain containing transcription regulator 1)
- ANTXR2 (ANTXR cell adhesion molecule 2)
- ITGA5 (integrin subunit alpha 5)
- ZBTB38 (zinc finger and BTB domain containing 38)
- KIAA1217 (KIAA1217)
- PABPC1 (poly(A) binding protein cytoplasmic 1)
- ZC3HAV1 (zinc finger CCCH-type containing, antiviral 1)
- ADAM12 (ADAM metallopeptidase domain 12)
- ZBTB20 (zinc finger and BTB domain containing 20)
- MAP1B (microtubule associated protein 1B)
- DPYSL3 (dihydropyrimidinase like 3)
- STAT1 (signal transducer and activator of transcription 1)
- IGFBP7 (insulin like growth factor binding protein 7)
- ATP13A3 (ATPase 13A3)
- SLC6A6 (solute carrier family 6 member 6)
- EXT1 (exostosin glycosyltransferase 1)
- B2M (beta-2-microglobulin)
- NRP1 (neuropilin 1)
- RIPK2 (receptor interacting serine/threonine kinase 2)
- INHBA (inhibin subunit beta A)
- EIF4G2 (eukaryotic translation initiation factor 4 gamma 2)
- TPM4 (tropomyosin 4)
- SHB (SH2 domain containing adaptor protein B)
- VPS13B (vacuolar protein sorting 13 homolog B)
- VCAN (versican)
- PARP14 (poly(ADP-ribose) polymerase family member 14)
- RIGI (RNA sensor RIG-I)
- HAS2 (hyaluronan synthase 2)
- GFPT2 (glutamine--fructose-6-phosphate transaminase 2)
- IL6 (interleukin 6)
- SPAG9 (sperm associated antigen 9)
- PDE4D (phosphodiesterase 4D)
- YWHAZ (tyrosine 3-monooxygenase/tryptophan 5-monooxygenase activation protein zeta)
- LTBP1 (latent transforming growth factor beta binding protein 1)
- OSMR (oncostatin M receptor)
- KLF6 (KLF transcription factor 6)
- FBXL13 (F-box and leucine rich repeat protein 13)
- PLOD2 (procollagen-lysine,2-oxoglutarate 5-dioxygenase 2)
- NR3C1 (nuclear receptor subfamily 3 group C member 1)
- HIF1A (hypoxia inducible factor 1 subunit alpha)
- ECE1 (endothelin converting enzyme 1)
- ATXN1 (ataxin 1)
- PIEZO2 (piezo type mechanosensitive ion channel component 2)
- SH3PXD2B (SH3 and PX domains 2B)
- NFKBIZ (NFKB inhibitor zeta)
- SYNJ2 (synaptojanin 2)
- SLC22A23 (solute carrier family 22 member 23)
- CASK (calcium/calmodulin dependent serine protein kinase)
- ANKH (ANKH inorganic pyrophosphate transport regulator)
- MKI67 (marker of proliferation Ki-67)
- FAT1 (FAT atypical cadherin 1)
- NALF1 (NALCN channel auxiliary factor 1)
- MT2A (metallothionein 2A)
- CD99 (CD99 molecule (Xg blood group))
- MT1X (metallothionein 1X)
- PHLDA1 (pleckstrin homology like domain family A member 1)
- GRB10 (growth factor receptor bound protein 10)
- MTSS1 (MTSS I-BAR domain containing 1)
- PAPPA (pappalysin 1)
- ERRFI1 (ERBB receptor feedback inhibitor 1)
- ALCAM (activated leukocyte cell adhesion molecule)
- PIK3R3 (phosphoinositide-3-kinase regulatory subunit 3)
- LRRFIP1 (LRR binding FLII interacting protein 1)
- SOCS5 (suppressor of cytokine signaling 5)
- CSF1 (colony stimulating factor 1)
- MACROD2 (mono-ADP ribosylhydrolase 2)
- ERO1A (endoplasmic reticulum oxidoreductase 1 alpha)
- IRAK2 (interleukin 1 receptor associated kinase 2)
- SLC7A2 (solute carrier family 7 member 2)
- SIPA1L3 (signal induced proliferation associated 1 like 3)
- MX2 (MX dynamin like GTPase 2)
- TMSB4X (thymosin beta 4 X-linked)
- ATP2B1 (ATPase plasma membrane Ca2+ transporting 1)
- ST3GAL1 (ST3 beta-galactoside alpha-2,3-sialyltransferase 1)
- LIMA1 (LIM domain and actin binding 1)
- TNFRSF10B (TNF receptor superfamily member 10b)
- TXNRD1 (thioredoxin reductase 1)
- NREP (neuronal regeneration related protein)
- PLAUR (plasminogen activator, urokinase receptor)
- DDX60L (DExD/H-box 60 like)
- RFX8 (regulatory factor X8)

Decreased expression (100):
- HSPA5 (heat shock protein family A (Hsp70) member 5)
- HSP90B1 (heat shock protein 90 beta family member 1)
- VIM (vimentin)
- TMSB10 (thymosin beta 10)
- CADM1 (cell adhesion molecule 1)
- NDRG1 (N-myc downstream regulated 1)
- TRIO (trio Rho guanine nucleotide exchange factor)
- COL5A1 (collagen type V alpha 1 chain)
- SPOCK1 (SPARC (osteonectin), cwcv and kazal like domains proteoglycan 1)
- UBC (ubiquitin C)
- FBN1 (fibrillin 1)
- UBR5 (ubiquitin protein ligase E3 component n-recognin 5)
- COL6A1 (collagen type VI alpha 1 chain)
- RAB2A (RAB2A, member RAS oncogene family)
- CALR (calreticulin)
- GOLGB1 (golgin B1)
- COL1A2 (collagen type I alpha 2 chain)
- ADAMTS6 (ADAM metallopeptidase with thrombospondin type 1 motif 6)
- JARID2 (jumonji and AT-rich interaction domain containing 2)
- CDH13 (cadherin 13)
- HSP90AB1 (heat shock protein 90 alpha family class B member 1)
- FTL (ferritin light chain)
- RRBP1 (ribosome binding protein 1)
- RPL23 (ribosomal protein L23)
- RBM39 (RNA binding motif protein 39)
- ZSWIM6 (zinc finger SWIM-type containing 6)
- COL6A2 (collagen type VI alpha 2 chain)
- IARS1 (isoleucyl-tRNA synthetase 1)
- SRSF11 (serine and arginine rich splicing factor 11)
- KCNMA1 (potassium calcium-activated channel subfamily M alpha 1)
- FNDC3B (fibronectin type III domain containing 3B)
- KMT2C (lysine methyltransferase 2C)
- RPS8 (ribosomal protein S8)
- TBC1D23 (TBC1 domain family member 23)
- RPS27A (ribosomal protein S27a)
- GOLGA4 (golgin A4)
- TFG (trafficking from ER to golgi regulator)
- AFF4 (ALF transcription elongation factor 4)
- FGFR1 (fibroblast growth factor receptor 1)
- PDIA6 (protein disulfide isomerase family A member 6)
- EEF2 (eukaryotic translation elongation factor 2)
- SEC24D (SEC24 homolog D, COPII component)
- LOX (lysyl oxidase)
- SDC2 (syndecan 2)
- MATR3 (matrin 3)
- RAB7A (RAB7A, member RAS oncogene family)
- GFPT1 (glutamine--fructose-6-phosphate transaminase 1)
- ASAP1 (ArfGAP with SH3 domain, ankyrin repeat and PH domain 1)
- SPDYA (speedy/RINGO cell cycle regulator family member A)
- ITPR1 (inositol 1,4,5-trisphosphate receptor type 1)
- ABI3BP (ABI family member 3 binding protein)
- SEC31A (SEC31 homolog A, COPII component)
- MYO10 (myosin X)
- RPS20 (ribosomal protein S20)
- LDHA (lactate dehydrogenase A)
- AGAP1 (ArfGAP with GTPase domain, ankyrin repeat and PH domain 1)
- ENO2 (enolase 2)
- GBE1 (1,4-alpha-glucan branching enzyme 1)
- ZFC3H1 (zinc finger C3H1-type containing)
- ARF4 (ARF GTPase 4)
- CTNNA1 (catenin alpha 1)
- RABGEF1 (RAB guanine nucleotide exchange factor 1)
- CALU (calumenin)
- SLC16A1 (solute carrier family 16 member 1)
- RPLP1 (ribosomal protein lateral stalk subunit P1)
- ACTN1 (actinin alpha 1)
- GARS1 (glycyl-tRNA synthetase 1)
- TSC22D2 (TSC22 domain family member 2)
- TMF1 (TATA element modulatory factor 1)
- RBMS3 (RNA binding motif single stranded interacting protein 3)
- CCNY (cyclin Y)
- TPM2 (tropomyosin 2)
- PICALM (phosphatidylinositol binding clathrin assembly protein)
- TRA2A (transformer 2 alpha homolog)
- NPM1 (nucleophosmin 1)
- ASPH (aspartate beta-hydroxylase)
- TRAM1 (translocation associated membrane protein 1)
- HNRNPU (heterogeneous nuclear ribonucleoprotein U)
- SEC24A (SEC24 homolog A, COPII component)
- IER3 (immediate early response 3)
- SAFB2 (scaffold attachment factor B2)
- CTNND1 (catenin delta 1)
- CSDE1 (cold shock domain containing E1)
- KDM3A (lysine demethylase 3A)
- ZFAND3 (zinc finger AN1-type containing 3)
- CAMTA1 (calmodulin binding transcription activator 1)
- TAX1BP1 (Tax1 binding protein 1)
- KAT6B (lysine acetyltransferase 6B)
- MTDH (metadherin)
- RPL37A (ribosomal protein L37a)
- UBR4 (ubiquitin protein ligase E3 component n-recognin 4)
- FNIP1 (folliculin interacting protein 1)
- HBP1 (HMG-box transcription factor 1)
- S100A6 (S100 calcium binding protein A6)
- LMAN1 (lectin, mannose binding 1)
- PDIA5 (protein disulfide isomerase family A member 5)
- RPS19 (ribosomal protein S19)
- RPL18 (ribosomal protein L18)
- NEDD4L (NEDD4 like E3 ubiquitin protein ligase)
- SUCO (SUN domain containing ossification factor)
